Gene list: CRCGN016_MCF10A.WT.HP_24H:H22
Species: Homo sapiens
Database: Harmonizome dataset Carcinogenome Chemical Perturbation Carcinogenicity Signatures
Description: 2,2-bis(bromomethyl)-1,3-pro?panediol, technical grade 102.05 um perturbation at 24 h in MCF10A.WT.HP (Carcinogenome)
Set type: small molecule perturbation
Association: gene-small molecule perturbation associations by differential expression of gene following small molecule perturbation
Measurement: gene expression by L1000 assay

Increased expression (10):
- MAMLD1 (mastermind like domain containing 1)
- AGR2 (anterior gradient 2, protein disulphide isomerase family member)
- TBX2 (T-box transcription factor 2)
- ST3GAL5 (ST3 beta-galactoside alpha-2,3-sialyltransferase 5)
- COMP (cartilage oligomeric matrix protein)
- CXCR4 (C-X-C motif chemokine receptor 4)
- ABHD4 (abhydrolase domain containing 4, N-acyl phospholipase B)
- FGFR4 (fibroblast growth factor receptor 4)
- GPER1 (G protein-coupled estrogen receptor 1)
- TPD52L2 (TPD52 like 2)

Decreased expression (7):
- PCCB (propionyl-CoA carboxylase subunit beta)
- PUF60 (poly(U) binding splicing factor 60)
- ZDHHC6 (zDHHC palmitoyltransferase 6)
- NT5DC2 (5'-nucleotidase domain containing 2)
- GSDMD (gasdermin D)
- MSN (moesin)
- GDF15 (growth differentiation factor 15)
